RP11-473M20.14-ASO_G0263072_01-DEGs
Homo sapiens, Enrichr library FANTOM6 lncRNA KD DEGs

Set type: genes differentially expressed after knockdown, knockout, mutation or overexpression of the named gene
Resource: https://fantom.gsc.riken.jp/6/

Up-regulated or higher (254):
ABCB6, ABCD1, ABHD3, ABHD4, ACOT13, ADGRG1, ADIRF, ADPRHL1, AGAP11, AIFM2, AKR1B1, AKR1C1, AKR1C2, AKR1C3, ALDH2, ANXA7, AP3S2, ASF1A, ATL1, ATP1B1, ATP5MGL, ATP6V1A, B4GALNT1, BASP1, BCL2L13,
BHMT2, BLOC1S2, BLVRB, BNIP3, BRF2, BSDC1, C1S, CAMK2G, CASP4, CCDC32, CCL26, CD68, CDC37L1, CDH24, CEP126, CEP170B, CEP76, CFAP119, CHPF2, CISD1, CLIP3, CLN8, CORO2A, CPEB1, CTH,
CTSD, CUTC, CXCL3, CYB5R1, DAP3, DDIT4L, DEDD2, DGKG, DHRS7, DMGDH, DNAAF19, DNAJC2, DOK1, DRC4, DTX3, DYNC1I1, EGFL7, EPDR1, ETNK2, FAM171B, FAM187A, FAM217B, FAM219A, FBXO44, FLYWCH1,
FMNL1, FTL, G0S2, GABARAPL1, GCLC, GCLM, GFAP, GGT1, GK, GLA, GPX3, GSR, GSTM5, HACL1, HEBP1, HIF3A, HMOX1, HSD17B4, HSPA12A, HSPA1A, HSPA1B, HSPB8, HTATIP2, IDE, IFI44,
IFITM10, IL11, IL15, IL17RE, IL31RA, INO80B, INTS10, JAKMIP3, KCNAB2, KCND1, KIAA0930, KIAA1143, KLHL21, KRT81, LAMB3, LGALS8, LIMD2, LINC02561, LOC124904535, LRP8-DT, MACIR, MAN2B1, MAP1A, MAPRE3, ME1,
MED31, MGST1, MLLT11, MPHOSPH10, MRPS6, MTCL3, MXD1, MYG1, NABP1, NCOA7, NECAB3, NEFM, NIT2, NMB, NMRAL2P, NPY, NRXN2, NXPE3, NYAP1, OGFRL1, OLFML1, OSBPL7, PALM3, PANX2, PCYT1A,
PELI3, PFN2, PGRMC1, PHF1, PHTF1, PIM3, PIR, PITHD1, PLAA, POP1, POPDC3, PREX1, PRSS35, PSMA1, PSMA4, PSMB2, PSMB5, PSMC2, PSMC4, PSMC6, PSMD11, PSMD14, PSMD3, PSMD4, PSMD6,
PTGR1, PTPRN, PWWP2B, RAB20, RABGGTB, RAPGEF3, RFTN2, RGS11, RHBDD3, RNASEL, RNF24, SAMD9L, SAT1, SCPEP1, SEL1L3, SEMA3B, SFXN5, SHC3, SLC10A7, SLC16A5, SLC1A1, SLC45A1, SLC45A4, SLC46A3, SLC49A3,
SLC5A3, SLCO4A1, SNCG, SNHG20, SNX21, SOD1, SPART, SPATA20, SPP1, SQSTM1, SRGN, SRXN1, STEAP1, SYNPO, TBKBP1, TCTA, TIMP4, TIRAP, TLR4, TLR9, TM2D3, TM4SF1, TMEM161A, TMEM171, TMEM255B,
TNFAIP2, TNFRSF10A, TRAPPC2B, TRIM16L, TRIM6, TRIM6-TRIM34, TSPAN10, TTC4, TUBA4A, TWF2, TXNL1, UBE2L6, UCHL1, UFD1, UNKL, VCP, VIPAS39, VSIR, WFS1, ZFAND2A, ZFP36, ZNF337, ZNF484, ZNF540, ZNF547,
ZNF571-AS1, ZNF823, ZRSR2, ZSCAN26

Down-regulated or lower (111):
ALDH1A2 ANAPC4 ANK1 ANKS1A APOLD1 ARFGAP2 ARHGEF9 ATL2 ATP2A1-AS1 BCKDHB BEND3 CADM1 CARS2 CCDC136 CDK2 CHRM2 CHROMR CLN6 CNOT6 COX11 CRTC1 CSRNP2 CWC27 DCP1B EEIG1
ELOVL6 FBH1 FMN1 FNBP1 FST GJC1 GSTCD HES4 HIPK2 HM13 IGF2BP2 INTS7 ISM1 ITGA3 KISS1 KLHDC4 KPTN KRTAP1-5 KTN1 LGR4 LOC100996437 LOX LPCAT2 MAGI2-AS3 MAMLD1
MAST2 MCM8 MCUB MYH9 MYO6 NAV2 NCAPH NEMP1 NREP NUP50-DT OCRL OLA1 PABIR2 PACSIN2 PBRM1 PCNX4 PEMT POLD3 PRDM5 PSG2 PSMD1 PTPRD RBM6 RSU1 SATB2
SDAD1 SDC2 SDHA SDHAP2 SETD3 SIMC1 SLC41A1 SLC66A3 SMG6 SMURF1 SMYD2 SPAG9 SPECC1 STAT2 STRN STX7 TCFL5 TLNRD1 TRAM2 TTC28 TUBGCP3 TULP4 TYSND1 UBA2 UBE2E3
UNC13B USP40 UTRN VKORC1L1 VPS8 WWC2 XNDC1N ZMYND19 ZNF256 ZNF418 ZNF44
